Organism: Mus musculus
Source: PTMsigDB
Category: sites that change under a treatment, curated by PhosphoSitePlus

Proteins with sites that go up (5):
- Akt1 (Akt serine/threonine kinase 1): S473 up; T308 up; PMID 16081872, 11934884, 18851840, 16962653
- Map2k1 (mitogen-activated protein kinase kinase 1): S218 up; PMID 12181353, 12604616
- Mapk1 (mitogen-activated protein kinase 1): T183 up; Y185 up; PMID 12181353, 12226077, 12604616
- Mapk3 (mitogen-activated protein kinase 3): T203 up; Y205 up; PMID 12181353, 12226077, 12604616, 12446705
- Spry2 (sprouty RTK signaling antagonist 2): Y55 up; PMID 12402043, 15004239

Signature: FGF2
